Organism: Homo sapiens
Source: DSigDB
Evidence: expression signature from Connectivity Map microarrays

Up in PC3 cells (2):
CCN1, PPBP

Compound: moxisylyte
